AA-22-SF72_0.1uM
Homo sapiens, Harmonizome dataset NIBR DRUG-seq U2OS MoA Box Gene Expression Profiles

Dose=0.1uM, Jnj-38877605, c-Met) Inhibitors;Inhibitors of Signal Transduction Pathways;HGFR (MET targeting MET (Novartis, 46911863)

Link: https://pubchem.ncbi.nlm.nih.gov/compound/46911863
Set type: drug perturbation
Association: gene-drug perturbation associations by differential expression of gene following drug perturbation
Measurement: gene expression by RNA-seq

Increased expression (12):
- APRT (adenine phosphoribosyltransferase)
- LAMTOR5 (late endosomal/lysosomal adaptor, MAPK and MTOR activator 5)
- TIMM8B (translocase of inner mitochondrial membrane 8 homolog B)
- RPS11 (ribosomal protein S11)
- FBL (fibrillarin rRNA 2'-O-methyltransferase)
- RPS17 (ribosomal protein S17)
- CCT5 (chaperonin containing TCP1 subunit 5)
- IGFBP1 (insulin like growth factor binding protein 1)
- RPL35 (ribosomal protein L35)
- UBE2T (ubiquitin conjugating enzyme E2 T)
- XAGE1A (X antigen family member 1A)
- TUBB4B (tubulin beta 4B class IVb)

Decreased expression (4):
KAT5, LRP3, SERPINH1, NUCB1
